# CTD-2587H24.5-ASO_G0267577_03-DEGs (part 1 of 2)

Organism: Homo sapiens
Source: Enrichr library FANTOM6 lncRNA KD DEGs
Set type: genes differentially expressed after knockdown, knockout, mutation or overexpression of the named gene
Resource: https://fantom.gsc.riken.jp/6/

Up-regulated or higher (1180):
AASDHPPT, ABCA7, ABCB4, ABHD16A, ABHD17B, ABHD3, ABRACL, ACBD5, ACER2, ACO1, ACOT2, ACOX2, ACP5, ACSS2, ACSS3, ACTR10, ACTR3C, ACTR5, ACTRT3, ADGRF3, ADRB2, AFAP1L1, AFF1, AFG2B, AHSA1,
AIP, AJUBA, AK3, AKAP8L, AKIRIN1, ALAS1, ALDH9A1, ALDOC, ALG3, ALG5, ALS2CL, AMIGO2, AMOT, AMPD3, ANKHD1, ANKHD1-EIF4EBP3, ANKRD1, ANKRD42, ANKRD42-DT, AP1G2, AP5M1, AP5Z1, APBB1IP, APOL3, AQP3,
ARHGAP27, ARHGAP27P1-BPTFP1-KPNA2P3, ARHGAP8, ARHGDIB, ARID4A, ARIH1, ARL10, ARMC5, ARRDC2, ARSL, ARTN, ASAP3, ASB5, ASB6, ASF1A, ASH1L-AS1, ATG16L1, ATG2A, ATIC, ATL1, ATOSA, ATP10D, ATP5F1B, ATP6V0A1, ATP6V0E1,
ATP6V1A, ATP6V1B2, ATP6V1E1, ATP6V1G1, ATP6V1H, ATXN2, AUP1, AVPI1, B3GALNT2, B3GALT5, BAG1, BAIAP2L1, BAZ2A, BBC3, BBLN, BCAR1, BDH2, BEST1, BHLHE40, BHLHE40-AS1, BIRC3, BIVM-ERCC5, BLTP3A, BMP4, BORCS6,
BRF2, BRIX1, BRPF1, BRWD3, BTG2, C1orf122, C1orf220, C1orf52, C1orf54, C6orf52, CAAP1, CACNB1, CACUL1, CALCOCO1, CAP2, CAPN10-DT, CARD16, CARD6, CASP1, CAVIN2, CBLL1, CBLL1-AS1, CCAR1, CCDC112, CCDC126,
CCDC69, CCDC9B, CCN1, CCN2, CCNC, CCNG1, CCNH, CCNK, CCNT1, CCPG1, CCR10, CCT2, CCT6A2P, CCT8, CD74, CDA, CDC37, CDC37L1, CDIP1, CENATAC, CERT1, CFAP68, CFAP95, CFH, CFL1P1,
CHAC1, CHCHD10, CHMP1B, CHMP5, CHORDC1, CHPF, CIDECP1, CITED2, CLDN1, CLIC2, CLN8, CLU, CMBL, CNNM1, COG1, COG2, COL7A1, COPS2, COPS4, COQ10A, COXFA4L3, CPEB2, CPEB2-DT, CPEB3, CPNE7,
CPSF1, CREBRF, CREG1, CRNKL1, CRYAB, CSAD, CSDC2, CSKMT, CSRNP2, CSRP2, CTC1, CTR9, CTSK, CTSS, CUBN, CUL4B, CXorf38, CYB5R1, CYFIP2, CYP2S1, CYTH3, DBNDD2, DDIT4, DDR1, DDX24,
DDX28, DDX3Y, DDX42, DDX56, DEDD2, DENND3, DEPDC7, DEPP1, DGKA, DGKG, DGKI, DHRS1, DHRS4, DHRS7, DHX16, DHX29, DHX58, DIS3L, DLX2, DMKN, DNAH5, DNAJB9, DNAJC2, DNAJC25-GNG10, DNAJC6,
DNASE1L1, DNLZ, DNTTIP2, DPH1, DPM1, DPP7, DPY19L3-DT, DRP2, DSP, DTWD2, DTX4, DUSP23, DYRK1B, DYRK3, E2F5, EAF1, ECE2, EDA2R, EDC4, EDN1, EDNRB, EFCAB5, EHMT2, EI24, EIF2B4,
EIF4B, EIF5B, ELF1, ELOA, EMC1-AS1, EMC7, ENAH, ENC1, EPCAM-DT, EPHA2, EPHX4, EPS8L2, EPSTI1, ERAP2, ERCC5, ERCC6, ERG28, ERN1, ETF1, EXOC8, EXPH5, FAM117B, FAM135A, FAM156B, FAM162A,
FAM167B, FAM171B, FAM180A, FAM221A, FAU, FAXDC2, FBXL12, FBXL14, FBXL15, FBXL2, FBXO10, FBXO22, FBXO28, FBXO3, FBXO32, FBXW7, FCHO2, FCMR, FDXR, FEM1B, FES, FGD4, FGF11, FGF7, FIBIN,
FILIP1L, FKBP15, FKBP4, FN3K, FNBP4, FRA10AC1, FRAS1, FRAT2, FTL, FTSJ3, FXR1, GAB1, GABARAPL1, GANC, GAPLINC, GASK1B, GBP4, GDNF, GFOD1, GGT1, GLCCI1, GLT1D1, GLUD1P3, GM2A, GMIP,
GNAI1, GNPTG, GOLGA4-AS1, GORASP1, GPNMB, GPR155, GPR173, GPR68, GPR85, GPSM3, GPX4, GRAMD1C, GRIPAP1, GRN, GRSF1, GSDME, GSR, GSTA4, GTPBP4, GUCY1A1, HAAO, HABP4, HADHB, HAGLR, HARS2,
HBP1, HCLS1, HDAC2-AS2, HDAC7, HDAC9, HDIP1, HECTD1, HERC6, HES7, HEXIM2, HIP1R, HLA-DMA, HLA-K, HLA-L, HMGA2-AS1, HMGCR, HMGXB3, HOTAIR, HOXC11, HPS5, HSBP1L1, HSD17B14, HSF2, HSP90AB1, HSPA1B,
HSPA4, HSPB2, HSPB2-C11orf52, HSPB8, HSPD1, HSPH1, HTATSF1, HTR1B, ICAM1, IDH1, IDH3B, IDI1, IDS, IFI30, IFI35, IFIH1, IFIT3, IGF2R, IKZF2, IKZF5, IL17RE, INHBA, INKA2, INKA2-AS1, INO80C,
INSYN2A, INTS5, INTS6-AS1, IP6K2, IP6K3, IRAK2, IRF2BP2, IRF2BPL, IRGQ, IRS1, ISCU, ISL1, ITGB2-AS1, ITPR1, ITPRID2, ITSN2, JAK3, JMJD1C, JUNB, KANK1, KBTBD3, KCNJ5-AS1, KCNK1, KCTD15, KDM3A,
KDM8, KDSR, KIF6, KIF7, KLC4, KLF2, KLF5, KLHL21, KLHL24, KLHL5, KMT2A, KRT18, KRT7, KRT80, L3MBTL2, LACTB, LAMB3, LAMC2, LAMTOR4, LAP3, LAPTM4B, LAPTM5, LARP4, LAYN, LDB1,
LDHB, LENG1, LGALS3BP, LGALS8, LGALS9, LGALSL, LINC00189, LINC00278, LINC00472, LINC00839, LINC00862, LINC00863, LINC00910, LINC00960, LINC01089, LINC01128, LINC01305, LINC01460, LINC01503, LINC01535, LINC01588, LINC01800, LINC02004, LINC02104, LINC02288,
LINC02491, LINC02535, LINC02615, LINS1, LMCD1, LNCATV, LNROP, LOC100128966, LOC100505555, LOC100507156, LOC101927476, LOC101927609, LOC101928160, LOC102723834, LOC105371348, LOC105371814, LOC105375743, LOC105378305, LOC105378663, LOC124900180, LOC124903002, LOC124904154, LOC344065, LOC642484, LOC652276,
LONP1, LPCAT4, LPXN, LRBA, LRP12, LRRC17, LRRC61, LRRN3, LRRN4CL, LTK, LUZP1, LYPD1, LYPLA2, MAB21L1, MAML1, MAN2B1, MAP1A, MAP1LC3A, MAP3K12, MAP3K7CL, MAP3K8, MAP7D3, MAPRE2, MARS2, MAST4,
MCAM, MCM3AP-AS1, MDM2, ME1, MED12, MED17, MEF2C, MEF2D, METRN, MEX3B, MFN1, MGST2, MICA, MID2, MIEF1, MIER3, MIR5188, MKNK2, MLKL, MMADHC, MMP15, MNMIP1, MOAP1, MOSPD1, MPHOSPH10,
MR1, MRM3, MRPL47, MRPS22, MRPS30, MRPS35, MRS2, MTARC2, MTHFR, MUC1, MXD1, MXI1, MYO6, MYOM1, NAAA, NAALADL1, NABP1, NAMPT, NAPRT, NBEAP2, NBR1, NDRG3, NDUFA1, NDUFAF7, NDUFC1,
NEXN, NEXN-AS1, NFATC2, NFKB2, NFKBIA, NFKBIE, NFS1, NFXL1, NHLRC3, NKAPD1, NKRF, NKX3-1, NLRP10, NME3, NOA1, NOAZFP, NOL3, NOL4L, NOL8, NOLC1, NOP2, NOP56, NPAS1, NPAT, NPC2,
NPEPPS, NPIPB2, NR4A3, NRP2, NRROS, NUAK1, NUDT11, NUDT14, NUDT16-DT, NUDT4, NUMA1, NUP42, OAZ3, OCIAD2, OFD1, OGFRL1, OLFML1, OPTN, OSBPL7, OTUD3, OXA1L, OXSR1, P2RX7, PACC1, PAPSS1,
PARD6B, PARP10, PARP14, PATJ, PBXIP1, PCBD1, PCBP1-AS1, PCDH7, PCMTD1, PCNX4, PDCD6IP-DT, PDCD7, PDE5A, PDGFA, PDHB, PDLIM4, PDP2, PDPN, PEDS1-UBE2V1, PEG10, PELI1, PELP1, PEX1, PEX16, PEX3,
PFKFB2, PFKM, PGM2, PGRMC2, PHACTR2, PHF1, PHF12, PHF14, PHLDB1, PHLDB3, PHYHD1, PIDD1, PIK3C2B, PIK3IP1, PIP4K2C, PIPOX, PIRAT1, PKD1L2, PLA2G3, PLA2G4C, PLAA, PLAAT3, PLAAT4, PLBD1, PLCD3,
PLCXD2, PLEKHG4, PLEKHM1, PLEKHM2, PLEKHN1, PLK2, PLK3, PLPPR4, PLS1, PML, PNPLA3, PNRC1, POGLUT1, POLB, POLR1F, POLR1H, POLR2A, POLR2B, POLR3C, POP1, POU2F2, POU6F1, PPFIBP2, PPID, PPM1D,
PPM1J, PPM1N, PPME1, PPP1R13L, PPP1R2, PPP1R26-AS1, PPP4R1-AS1, PPT2, PRCP, PRDM1, PRICKLE3, PRKAB2, PROS1, PROSER1, PRPF6, PRR5-ARHGAP8, PRR5L, PRRG1, PRSS35, PSAP, PSMB8, PSMB9, PSMC2, PSMC4, PSMC6,
PSORS1C1, PTCD3, PTGR1, PTPRH, PTPRN, PTTG1IP, QPCT, QPRT, RAB24, RAB33A, RAF1, RANBP2, RARS1, RASGRF1, RASGRF2, RASSF7, RBM24, RBM33-DT, RC3H1, RDH10, REC8, RELL2, RENBP, RFK, RFTN2,
RFX7, RGS5, RHBDD2, RHBDD3, RHOB, RHOD, RHOF, RIC1, RICTOR, RIGI, RILP, RMDN2, RMND5A, RMP64, RN7SL688P, RNA5SP472, RNF103, RNF113A, RNF167, RNF19B, RNF227, RNF25, RNFT1, RNU1-1, RNU1-18P,
RNU1-2, RNU1-27P, RNU1-39P, RNU1-82P, RNU2-63P, RNU4-1, RNU4-2, RNU4ATAC, RNU5A-1, RNU5A-8P, RNU5B-1, RNU5D-1, RNU5D-2P, RNU5E-1, RNU5E-4P, RNU5E-6P, RNU5F-1, RNU6-2, RNU6ATAC, RNU7-1, RNVU1-15, RNVU1-21, RNVU1-22, RNVU1-6, ROBO4,
ROGDI, RPAP2, RPL23P2, RPL26L1-AS1, RPL32P3, RPL8P5, RPLP1, RPRD2, RPS4XP16, RPS6KA1, RRAD, RRM2B, RRN3P2, RRN3P3, RSL1D1, RSPH3, RTP4, RUBCNL, RUSC2, S100A2, S100A5, SALL1, SAMD10, SAMD9, SAMD9L,
SARAF, SBDS, SBDSP1, SBF2-AS1, SCARB1, SCG5, SCIN, SDAD1, SDCBP2, SEC23B, SEC31A, SECISBP2L, SEL1L3, SELENOH, SELENOM, SELENOP, SENP5, SERTAD1, SERTAD2, SESN1, SESN2, SF3A1, SF3B2, SF3B4, SGSM2,
SGTB, SH2D6, SH3D19, SH3TC1, SH3TC2, SH3TC2-DT, SHC3, SHROOM3, SIRAL1, SIRT6, SIRT7, SLC12A8, SLC15A3, SLC16A14, SLC16A4, SLC17A5, SLC22A15, SLC22A5, SLC25A4, SLC25A44, SLC26A11, SLC29A2, SLC30A1, SLC31A2, SLC33A2,
SLC35A1, SLC35E1, SLC38A1, SLC38A2, SLC38A6, SLC39A8, SLC44A3, SLC46A3, SLC48A1, SLC4A1AP, SLC50A1, SLC66A1LP, SLC67A1, SLC7A5P1, SLC7A7, SLC7A8, SLFN12, SLU7, SMAD7, SMG8, SMIM3, SMPD2, SMPDL3A, SNHG12, SNHG20,
SNHG7, SNORA57, SNORD104, SNORD13, SNORD42B, SNORD84, SNRK, SOD2, SORL1, SOX13, SOX4, SOX6, SP110, SP2-DT, SPIN2A, SPIRE2, SPP1, SPR, SPTAN1, SQSTM1, SRRT, SSB, SSTR1, ST13, STAP2,
STAT4, STAT6, STEAP2, STING1, STK38L, STK4, STXBP3, SUPT5H, SUPT6H, SUPT7L, SURF1, SWSAP1, SYBU, SYDE2, SYNPO, SYNPO2, SYTL2, TACC1, TAP1, TBC1D17, TBC1D2, TBKBP1, TCEAL1, TCN2, TCP11L2,
TDG, TEC, TEKT4P2, TENT5A, TENT5B, TEP1, TERF2, TFAM, TFAP2A, TFPT, TGDS, TGFB2, TGIF2, TGIF2-RAB5IF, THBS3, TIGAR, TIMP4, TLCD1, TLCD2, TLCD5, TLDC2, TM9SF2, TMEM102, TMEM132A, TMEM144,
TMEM150A, TMEM217, TMEM33, TMEM41A, TMEM9B-AS1, TMF1, TNFAIP3, TNFAIP8L2-SCNM1, TNFRSF10A, TNFRSF10A-DT, TNFRSF14, TNFSF13, TNKS2, TNS2, TNS2-AS1, TOB1, TOB2, TOMM20, TOMM34, TP53INP1, TP53INP2, TPD52, TPD52L1, TPP2, TRAF4,
TRAPPC6B, TRIB1, TRIDDENT, TRIM13, TRIM21, TRIM22, TRIM27, TRIM39-RPP21, TRIM46, TRIM5, TRIM52, TRIM55, TRIM8, TRMT1, TRMT10C, TRMT2A, TRMT5, TRPC4, TSBP1-AS1, TSC22D1, TSC22D3, TSNAX, TSPYL1, TSPYL2, TSSC2,
TUBA4A, TUBB3, TUFT1, TWF1, TWIST1, TXLNGY, TXNDC9, TXNRD1, UBAP2L, UBE2D1, UBQLN2, UBXN1, UBXN6, UCP2, UFL1, UNC119, UNC50, UNC5B-AS1, UQCC6, UQCRC2, USP43, USP9X, UTP14A, UTP25, UTP4,
UTP6, VARS2, VAT1, VDAC2, VEGFC, VILL, VIRMA, VLDLR, VPS11, VPS33B, VPS37A, VWA5A, VXN, WASH2P, WASHC2A, WASHC2C, WDR26, WDR43, WDR74, WDR75, WFDC21P, WHSC1L2P, WNK4, WNT9A, XAB2,
XAF1, XDH, XG, XPC, YBX3, YDJC, YPEL2, ZBED3, ZBED5-AS1, ZBTB1, ZBTB43, ZC3H12A, ZC3H12C, ZCWPW1, ZFP28, ZFTA, ZFYVE1, ZHX2, ZKSCAN1, ZMIZ1-AS1, ZMIZ2, ZMYM3, ZNF10, ZNF106, ZNF114,
ZNF12, ZNF136, ZNF160, ZNF17, ZNF174, ZNF175, ZNF20, ZNF200, ZNF22-AS1, ZNF224, ZNF225, ZNF251, ZNF253, ZNF256, ZNF260, ZNF266, ZNF28, ZNF281, ZNF304, ZNF345, ZNF354B, ZNF365, ZNF383, ZNF385A, ZNF394,
ZNF408, ZNF426, ZNF432, ZNF433-AS1, ZNF436-AS1, ZNF462, ZNF468, ZNF470, ZNF490, ZNF493, ZNF502, ZNF506, ZNF528, ZNF528-AS1, ZNF532, ZNF552, ZNF561, ZNF567, ZNF569, ZNF578, ZNF583, ZNF600, ZNF608, ZNF610, ZNF614,
ZNF616, ZNF620, ZNF622, ZNF660, ZNF665, ZNF671, ZNF675, ZNF677, ZNF699, ZNF702P, ZNF711, ZNF717, ZNF737, ZNF767P, ZNF774, ZNF778, ZNF780A, ZNF783, ZNF786, ZNF790-AS1, ZNF793, ZNF804A, ZNF827, ZNF836, ZNF841,
ZNF860, ZNF879, ZNF91, ZNFX1, ZSWIM3

Down-regulated or lower (1982):
A4GALT, AAAS, AASS, ABCA2, ABCA3, ABCA9, ABI3BP, ABLIM1, ABR, ABTB3, ACACB, ACAD10, ACADS, ACAP3, ACCS, ACKR3, ACOX3, ACSF2, ACSF3, ACTN1, ACYP1, ACYP2, ADAM10, ADAM12, ADAMTS12,
ADAMTS14, ADAMTS2, ADAMTS3, ADAMTSL1, ADCK1, ADCY3, ADCY6, ADCY7, ADGRG1, ADGRL1-AS1, ADGRL4, ADIRF, ADM2, ADNP2, ADO, ADORA2B, AFF3, AFG3L1P, AGAP11, AGAP2-AS1, AGFG2, AGK, AGPAT3, AGPAT4, AIFM2,
AIG1, AK5, AK9, AKAP7, AKT3, AKTIP, ALDH1A3, ALDH6A1, ALG10, ALMS1, ALS2, AMPH, ANAPC5, ANGPT1, ANGPTL2, ANKMY2, ANKRA2, ANKRD13B, ANKRD17, ANKRD33B, ANKRD44, ANLN, ANP32E, AP3B1, AP4M1,
APCDD1, APCDD1L, APLF, APMAP, APOBEC3B, APOLD1, APPL1, ARB2A, ARHGAP1, ARHGAP11A, ARHGAP19, ARHGAP19-SLIT1, ARHGAP20, ARHGAP21, ARHGAP28, ARHGAP33, ARHGAP35, ARHGAP6, ARHGEF10, ARHGEF39, ARID1B, ARID3B, ARID5A, ARIH2, ARL13B,
ARL2BP, ARL3, ARL5AP3, ARL6IP1, ARL6IP6, ARMC2, ARMCX5, ARPIN, ARPIN-AP3S2, ASB1, ASF1B, ASH1L, ASPH, ASPM, ATAD2, ATAD3A, ATAD3B, ATAD5, ATG10, ATG4C, ATOH8, ATP11A, ATP2A1-AS1, ATP2B4, ATP6V0D1-DT,
ATP8B3, ATPSCKMT, ATRNL1, ATXN1, ATXN7L1, AUNIP, AURKA, AURKB, B3GALT6, B3GALT9, B3GLCT, B3GNT9, B4GALT1, B4GALT2, B4GAT1, B9D1, BAALC, BABAM2, BACE1, BATF3, BBOF1, BBS2, BBS9, BCAS3, BCKDHB,
BCL2L12, BCL7B, BDKRB2, BHMT2, BICC1, BIRC5, BLM, BLOC1S1, BLOC1S5, BLOC1S5-TXNDC5, BMERB1, BMPR1A, BNC2, BOLA1, BORA, BRAF, BRCA1, BRCA2, BRIP1, BRME1, BTBD8, BTBD9, BUB1, BUB1B, C10orf143,
C11orf24, C11orf68, C12orf43, C16orf95, C16orf95-DT, C17orf67, C19orf48P, C1orf159, C1orf174, C1orf56, C1orf74, C21orf58, C22orf46P, C2orf68, C2orf74-DT, C3orf18, C3orf70, C4orf46, C5, C6orf120, C8orf48, C8orf82, C9, C9orf40, CA12,
CAB39L, CABLES1, CABLES2, CACNA1C-IT2, CACNA2D1, CADM1, CADPS, CADPS2, CALU, CAMK1D, CAMK4, CAPZB, CARD8, CARF, CARNMT1, CARS1, CASP4LP, CATSPERT, CBLB, CBR3-AS1, CBS, CBX1, CBX2, CBX5, CC2D2A,
CCBE1, CCDC138, CCDC15, CCDC152, CCDC159, CCDC167, CCDC18, CCDC183-AS1, CCDC34, CCDC61, CCDC74A, CCDC74B, CCDC8, CCDC85C, CCDC88A, CCDC92, CCDST, CCHCR1, CCNA1, CCNA2, CCNB1, CCNB2, CCND1, CCNE1, CCNE2,
CCNF, CCNI, CCNY, CCSAP, CD83, CDC20, CDC25A, CDC25C, CDC42BPA, CDC45, CDC6, CDC7, CDCA2, CDCA3, CDCA5, CDCA7, CDCA7L, CDCA8, CDCP1, CDH13, CDH2, CDH4, CDIN1, CDK1, CDK13,
CDK14, CDK19, CDK2, CDK5RAP2, CDKL5, CDKN2A, CDKN2C, CDKN2D, CDKN3, CDPF1, CDR2, CDR2L, CDT1, CDYL, CELF2, CENPA, CENPE, CENPF, CENPH, CENPI, CENPK, CENPL, CENPM, CENPN, CENPO,
CENPP, CENPS, CENPS-CORT, CENPU, CENPW, CENPX, CEP128, CEP15, CEP152, CEP170B, CEP295, CEP41, CEP55, CEP72, CEP85, CEP89, CERS6, CFAP119, CFAP410, CFAP44, CFAP46, CFD, CFDP1, CHAC2, CHAF1A,
CHAF1B, CHCHD6, CHIC1, CHKB-DT, CHLSN, CHM, CHMP6, CHRAC1, CHRM3, CHST11, CHST14, CHTF18, CIB2, CIP2A, CIRBP, CISH, CITED4, CIZ1, CKAP2, CKAP2L, CKAP4, CKS1B, CLCN6, CLDN11, CLDN23,
CLEC16A, CLEC3B, CLGN, CLIC4, CLIP4, CLN6, CLOCK, CLPB, CLPTM1L, CLSPN, CLYBL, CMSS1, CNKSR3, CNOT10, CNTNAP1, CNTRL, CNTROB, COG5, COL15A1, COL18A1, COL5A1, COL5A3, COL6A2, COL6A3, COL8A1
